# LJP007 MCF7 24H-SGI-1776-10

Organism: Homo sapiens
Source: Enrichr library LINCS L1000 Chem Pert
Set type: genes differentially expressed after treatment with a drug or compound
Resource: https://clue.io/

Up-regulated or higher (158):
DUSP1, OPN3, FADS2, LDLR, IFITM1, SFRP1, GNS, IDH1, IDS, SQSTM1, ST6GALNAC2, MTCL1, MFAP5, CST1, MGLL, ANXA3, PTP4A1, DUSP5, CEACAM6, FHL2, HMGCS1, MMP7, SRRM2, SERPINE2, S100P,
DDR1, FOSL2, DUSP4, CTSL, CEACAM1, SGCE, LAMA3, SLC6A8, FN1, TUBB2B, EPHX1, TGM2, CYB5A, PRSS8, MTSS1, FNDC3B, KRT6B, APOD, TFF1, CD55, MICAL1, PRSS23, NEDD9, MSMO1, TIPARP,
MLPH, SPATA20, DHCR7, BHLHE40, CYP51A1, NSDHL, BEX1, DHCR24, IER3, CYFIP2, EGR1, CTSA, STOM, NT5E, FASN, PALLD, TIMP1, IRS2, ALDOA, VAT1, NAV2, ERBB2, GRN, FOXO3, DUSP6,
AQP3, DNAJB2, DDIT4, RRAGD, CYP1B1, KLF6, NUPR1, BTG1, PSAP, TM4SF1, CCN2, H2BC21, SLC67A1, TFAP2B, KRT14, SPTBN1, SCGB2A2, IGFBP3, PHYH, KRT7, NEU1, SLC12A2, TRIM33, HMGCR, RELB,
PIP, ACSF2, CAPN2, MYC, DSP, LPIN1, SLC5A6, YPEL5, FDFT1, PIP5K1B, LAMB3, IDI1, EBP, WIPI1, ELOVL5, ACKR3, RAP1GAP, YBX3, TARBP1, OPTN, SCNN1A, PLCB4, PROM1, UPP1, S100A14,
FADS1, TSKU, DHRS7, PGD, MTA1, IGFBP4, LAMC2, GLRX, SCD, ALDH3A2, FDPS, HES1, LSS, NFKBIA, INSIG1, AREG, MCL1, SYNGR3, NPC1, TRIM22, ITGB5, KCNN4, SQLE, ACSL3, TRIM16,
MYO6, ABCC3, RHOQ, INSR, HMOX1, GALNT7, CD24, QPCT

Down-regulated or lower (110):
CDK1, GHR, NIBAN1, SH3GL3, PRDX2, EPHA4, FCER1A, EIF1AX, PSRC1, ZWINT, DNAJC9, LSM6, NCAPD3, TMEM14B, TFR2, TIMM10, PCLAF, SKP2, BIRC5, C6, IDH2, MRPL15, MYCBP, CCNA2, RGS4,
FOXF1, PPIF, H4C3, ZDHHC6, CEP55, RAD51C, COMMD8, MSMB, ITM2A, ADH1C, TK1, GINS1, HMGB2, C7, ISOC1, GRWD1, CKS2, NRGN, ITGB3BP, POLE2, GINS2, EED, DNASE1L3, CHORDC1, SELENOW,
COPS7A, ARHGDIB, POLR2G, FKBP1A, TRAPPC4, MRPL16, CCNE2, CYBA, MYBL1, HOXC10, H2AX, FEN1, KIF20A, MAD2L1, PXMP2, MAGEA12, BZW2, ATP5MJ, MAGEB2, LMO4, SOSTDC1, CA2, CDC20, MRTO4, PCK1,
TIMM8B, CHEK2, MRPS16, MAGEA3, SNRPB, NEK2, SDHD, EMG1, ID1, IGFBP5, LAGE3, ADISSP, PRKACB, CCDC86, TMSB15A, CDC6, SDC2, GALNT12, NAT1, COPS5, HMGN5, CEBPA, TMPO, SPC25, RFC5,
CDCA4, EPHA3, OIP5, FOXG1, PBK, FGFR3, SLC4A4, NAV3, DSCC1, PMM2
